Organism: Rattus norvegicus
Source: Enrichr library DrugMatrix
Set type: genes differentially expressed in rat or human cells and tissues after a compound
Resource: https://ntp.niehs.nih.gov/drugmatrix/

Up-regulated or higher (280):
Atg12, Nnt, Immt, Atp5po, Ostf1, Apoa2, Reep6, Cpped1, Slc10a1, Rps8, Sult2a1, Ccz1, As3mt, Apoa1, Higd2a, Ak4, Fmo3, Mcee, Acsl4, Prdx1, Mrpl16, Hao2, Btf3, SULT1C1, Laptm4b,
Gamt, Nr0b2, Cpb2, Pbld1, Uqcrc2, Cavin3, C5h1orf50, Pls3, Clp1, Ddc, Cyp3a18, Dhtkd1, Cdh1, Abat, Atp5pb, Ahcy, Rps3a, Lamtor2, Otc, Exosc5, Selenow, Mrps30, Eif3h, Timm23, Kmo,
Rnase4, Hsd17b6, Acaa1b, Trappc13, Upb1, Calm2, Plpbp, Ammecr1l, Klkb1, Gch1, Maob, Lgals8, Apoe, Ldhd, Yars1, Zfand6, Rpl6, Hacl1, Abcb6, Slco2b1, Fh, Sds, Slc40a1, Mat2b, C1qbp,
Mpc1, Ugdh, Selenof, Cfi, Taldo1, Sdhd, Kcna2, Ei24, Mphosph8, Ilk, Slc25a3, Rps6, Ugp2, Pitrm1, Ccs, Mrps35, Cyp3a23-3a1, Rnf19a, Gstt3, Rbbp7, Phb2, Cept1, Nupr1, Tbce, Ftcd,
Chmp5, Adss2, Sqor, Pxmp2, Acad8, P4hb, Psme1, Rpsa, Serpina3c, Rpl10, Pon2, Bcap31, Ufl1, Nipsnap3a, Esd, Irak1, Zfyve21, Pold4, Cdo1, UGT1A6, Spcs3, Mtch2, Cbr4, Gbe1, Cyb5a,
Akr1d1, Pyroxd2, Cmbl, Mtpn, Akr1a1, Grhpr, Commd5, Hnrnpm, Echdc2, Rnf128, Il1rap, Sod2, Aadac, Echs1, Acat1, Lrpprc, Hibadh, Aadat, Rps7-ps20, Scp2, Jade1, Churc1, Pole4, Slc2a2, Fgb,
Gsta2, Aldh6a1, Osgin1, Gstm1, Gsta3, Ssr4, Atp5mc1, Aox1, Ugt2b15, Rps5, Chchd3, Uqcrh, Gc, Gsr, Atp5mf, Ltap1, Hdip1, Slco1a1, Serpina10, Atp5f1c, RGD1564906, Hsd17b2, Ankrd46, Mif, Vegfa, Pex13,
Ca5a, Vdac3, Adh4, Cdc50a, Tmed9, Rida, Nit2, Mgst1, Cxxc5, Decr1, Gucy1b2, Npm1, Stradb, Arl2bp, Enpp2, Pgrmc1, Glyatl2, Rnf130, Vdac2, Ptgr1, Icam1, Emc3, Gstp1, Rbis, Acsm2,
Adi1, Adh1c, Apoa5, Galnt11, Gars1, Vps29, Fndc3a, Pnrc2, Ufsp2, Gdi2, Tspan12, Ptcd3, Atp5f1a, Osbpl9, Auh, Nqo1, Rps20, Ak3, Ebpl, G6pc1, Hnrnpk, Paics, Dstn, Psat1, Pgam1,
Bckdhb, Memo1, Mrfap1, Mrps33, Pacc1, Rack1, Rab5if, Sft2d2, Ces1c, Gclm, Psma2, Bkgd, Tmed2, Fbxo9, Rpl23, Dram2, Ndufs2, Bet1, Nek7, Abcc3, Tcea3, Psme2, Slc37a4, Rps17, Cth,
Akr7a3, Stap2, Krcc1, Actr10, Gstt1, Nipsnap1, Trap1, Acox2, Eci3, Chpt1, Tgoln2, Tm4sf4, Cyp2f4, Rnf139, Nlrp6, Ephx1, Tmem205, Pcca, Orm1, Sec11c, Lyplal1, Ang, Kat2b, Dync1i2, Hprt1,
Nit1, Bri3, Txn1, Cyp2c6

Down-regulated or lower (320):
Ppp1r3c, Eif4a1, Nedd8, Ehhadh, Gck, Clcn1, Igfbp3, Pck1, Atp1b1, Nptxr, Ttc13, Acadm, Npc2, Stard10, Acta2, Dnpep, Dcxr, Lrp1, Clk4, Cyp2c22, Khk, Sparc, Sar1b, F10, Proc,
Slc22a7, Ldha, Cox7b, Aldh3a2, Gda, Urah, Btg2, Vps51, Mrpl32, Tmem256, Rrp7a, Son, Serpina3n, Adipor2, Dapk1, Ndufb10, Pts, Mag, Serpini2, Rarres2, Pttg1ip, Mrpl42, Phlda3, Ptprj, Slc25a25,
RGD1565157, Inmt, Vim, Fabp1, Pah, Rbp1, Fads1, Fos, Scn4a, Slpi, Retsat, Ltbp4, Rnf8, Serp1, Swi5, Manf, Mbl1, Polg2, Atp5f1d, Smpd1, Fasn, Fetub, Pon1, Asic3, Lamp1,
Plbd2, Pabir1, Rpl39, Zfp354a, Ccl6, Etfb, Tmem97, Tob2, Glod5, Mrps5, Anpep, RGD1563521, Acadvl, Mfsd2a, Slc6a13, Gadd45a, Nrep, Adra2b, Ibsp, Serpind1, Clpx, Notch2, Mgat3, Ttn, Puf60,
Mmp2, Enc1, Dpys, Stmn1, Grn, Fcna, Shmt2, Copz1, Ephx2, Stat3, Eef1b2, Glul, Acly, C3, Kynu, Abcc6, Zfp36, Slc16a1, Tyrobp, Baat, Sc5d, Wbp2, Vtn, Hspa8, Slc38a2,
Pecr, Cyp2e1, Srd5a1, Plac8, Wbp1l, C9, Nr1h3, Banf1, Hsd3b7, Atp5mc3, Hrg, Cyp1a2, Chst10, Pmvk, Rps15, Msrb1, Tcp1, Csrp1, Hp, Cyp51, Alad, Anapc5, Vmp1, Ywhag, Tst,
Psmd6, Acp2, Rps10, Herpud1, Eef2, Tmem53, Tns1, Cbs, C1qc, Col4a1, Clu, Acsl1, Tat, Pxmp4, Slc38a3, Tfrc, C4bpa, Babam2, Sdf2l1, Azgp1, RGD1561181, Cxcl12, Ppa1, Aspg, Atp2b1,
Isca2, Pgap6, Sert1, Cyp2a2, Erp29, HSD3B, Adora3, Tln2, C1qa, Tagln2, Ctsl, Abi1, Plg, Hspa5, Lcat, Agt, Ccdc47, Psmb3, Pnrc1, Cp, Inpp5d, Furin, Ctdsp1, Pdia3, Mat1a,
Pitpnb, Adamts1, Smad5, Ldhal1, F5, Stat2, Apcs, Psmb7, Cdh17, Asgr2, Cyp4f6, Itih3, Nfe2l2, Acaa2, Ubqln1, Ghdc, P2ry2, Sptbn1, Cd74, Egfr, H1f0, Pigr, Csad, Cisd1, Hadh,
Cdkn1a, Hal, Atf3, Fads2, Snrnp25, Pgk1, Lrpap1, Stk10, Chkb, Flna, Spp2, Papss2, Fth1, Napa, Pccb, Pemt, Fcgrt, Nudt4, Tsc22d1, Srrm2, Ndufa5, Tubb4b, Bmp1, Gnmt, Jchain,
Prph, Insig2, Med1, Myadm, Ifrd1, Slc25a10, Pnpla2, Jun, Dnase1l3, Capn15, Cops9, Ca3, Itih4, Klf6, Chka, Pkdcc, Mgat1, Nlgn2, Canx, Map2k5, Cideb, Cyp2c11, Sumo3, Zfp36l1, Slc34a2,
Apoc1, Alb, Avpr1a, Bach1, Dgat2, Akr1c14, Plpp3, Rps11, LOC120101643, Stac3, Tmem14c, Abhd8, Pklr, Sult1a1, Zfhx4, Popdc2, Tsku, Hmga2, Cd302, Hspe1, RT1-Da, Creld2, Mpst, Ndufa3, Fmo1,
Lsr, Myh9, C1qb, St3gal6, Serping1, Tmem126a, Clec4f, Sult1e1, Lman1, Prodh1, Psma6, Mgmt, Cpt1a, Cyp7a1, LOC100125365, Nt5e, Secisbp2l, Selenop, Psmc2, Brd2

Set: Chlorzoxazone-763 mg/kg in CMC-Rat-Liver-5d
